BRD-K70792160_Akt inhibitor X_HEPG2_6.0_h_24.0_um
Homo sapiens, Harmonizome dataset LINCS L1000 CMAP Signatures of Differentially Expressed Genes for Small Molecules

Set type: small molecule perturbation
Association: gene-small molecule associations by differential expression of gene following small molecule perturbation
Measurement: gene expression by L1000 assay

Increased expression (45):
- 1060P11.3
- ACSL1 (acyl-CoA synthetase long chain family member 1)
- AHNAK (AHNAK nucleoprotein)
- APOD (apolipoprotein D)
- BCAT1 (branched chain amino acid transaminase 1)
- CHST2 (carbohydrate sulfotransferase 2)
- COL6A1 (collagen type VI alpha 1 chain)
- COLEC12 (collectin subfamily member 12)
- CX3CR1 (C-X3-C motif chemokine receptor 1)
- CYP51A1 (cytochrome P450 family 51 subfamily A member 1)
- CYTH1 (cytohesin 1)
- DDAH2 (DDAH family member 2, ADMA-independent)
- DDIT4 (DNA damage inducible transcript 4)
- DHCR24 (24-dehydrocholesterol reductase)
- DHCR7 (7-dehydrocholesterol reductase)
- ERBB3 (erb-b2 receptor tyrosine kinase 3)
- FDFT1 (farnesyl-diphosphate farnesyltransferase 1)
- FDPS (farnesyl diphosphate synthase)
- GJA1 (gap junction protein alpha 1)
- GLUL (glutamate-ammonia ligase)
- HMGCR (3-hydroxy-3-methylglutaryl-CoA reductase)
- HMGCS1 (3-hydroxy-3-methylglutaryl-CoA synthase 1)
- IDI1 (isopentenyl-diphosphate delta isomerase 1)
- ISLR (immunoglobulin superfamily containing leucine rich repeat)
- KLK10 (kallikrein related peptidase 10)
- KLK11 (kallikrein related peptidase 11)
- LSS (lanosterol synthase)
- LTF (lactotransferrin)
- LY75 (lymphocyte antigen 75)
- MDK (midkine)
- MSMO1 (methylsterol monooxygenase 1)
- MYBPC1 (myosin binding protein C1)
- NMU (neuromedin U)
- NQO1 (NAD(P)H quinone dehydrogenase 1)
- PFKM (phosphofructokinase, muscle)
- PLBD1 (phospholipase B domain containing 1)
- PLCB1 (phospholipase C beta 1)
- SC5D (sterol-C5-desaturase)
- SERPINF1 (serpin family F member 1)
- SHMT2 (serine hydroxymethyltransferase 2)
- SLC7A11 (solute carrier family 7 member 11)
- SPON2 (spondin 2)
- SQLE (squalene epoxidase)
- WDTC1 (WD and tetratricopeptide repeats 1)
- ZNF91 (zinc finger protein 91)

Decreased expression (43):
ADIRF, ALDH1A3, ANXA1, BACE2, C1QBP, DDX21, DNAJA1, DUSP6, EEF1E1, ELL2, EPAS1, ETS2, FHL2, FOSB, FOSL1, GLIPR1, GRWD1, GUCY1A1, HSPB8, HSPH1, IER3, ITM2A, KRT18, KRT8, MAFF,
MAP7, MCAM, NNMT, NPY1R, NTRK2, PHLDA1, PHLDA2, PLN, PNO1, PRKACB, RGS5, RRS1, SERPINE1, SLC27A2, TFRC, TGFBI, THBS1, WFDC1
